# Up-regulated Genes In CD40L Activated Microglia PMID16182406

Organism: Mus musculus
Source: Enrichr library HDSigDB Mouse 2021
Set type: gene signatures collected for Huntington's disease research
Resource: https://www.hdinhd.org/

Genes (650):
Slc4a5 Clu Fbn1 Ier2 Nid1 Thy1 Cdc27 Hipk3 Tfcp2 Srpk2 Nutf2 Nf2 Tbcd Acan Nthl1 Magoh Sin3b Atp6v1f Rpl29 Pcdhga7 Mta1 Apbb3 Psmd5 Ecsit Pcdhgc3
Kpna6 Kif1b Anapc5 Ybx3 Ube2i Prpf4b Safb Tubg1 Prkacb Hgs Ogdh Tagln Bglap2 Nfe2l1 Nup98 Id1 Cln5 Cdk2 Gnb2 Atg7 Krt8 Pax8 Agrn Cdkn2b Nt5c
Brd4 Cdk10 Eif3c Ttf1 Pigt Smarcd2 Mcm4 Pcdhga4 Tfap2a Pip5k1a Plau Dnajb1 Prkx Magohb Rbbp4 Pcdhga8 Mapkapk2 Cd81 Smarcd3 Atp1a1 Slc26a2 Scamp1 Tfe3 Col18a1 Fosl2
Dusp1 Prkag1 Kmt2a Txn2 Ankrd1 Aldoc Hnrnpa1 Ptpn1 Cdh11 Phc2 Ipo5 Rcc1 Bag1 Zfp36 Tnfaip2 Mrps34 Rbck1 Pcdhga9 Phf21a Brd2 Med6 Psmc3 Tle5 Eif3g Amfr
Gabarap Lif Prkar2a Kif3b Asl Septin9 Itm2c Ifngr2 Gna11 Pias1 Ube2g2 Plec Hsp90b1 Atp2a2 Eif5a Atf2 Pdcd4 Skil Pcnt Hif1an Smarca2 Arih2 Lamp1 Serpine1 Ezr
Ilf2 Sumo3 Cdc37 Marcks Ddx11 Rac3 Tubgcp2 N4bp1 Kat2a Hnrnpk Rassf1 Pacsin2 Mif Rgs5 Lmnb1 Ccni Mrtfa Mmp14 Palld Usf2 Tradd Ercc3 Actr1a Trim39 Arf6
Inppl1 Il10rb Sfxn3 Ets2 Pcdhgc5 Nqo1 Fkbp4 Hmox2 Stip1 Dync1h1 Lyn Egr1 Arl2 Cd46 Cdc42ep3 Acp1 Cux1 Sptan1 Tssk2 Klf6 Ranbp2 Kdm1a Prpf8 Npas2 Pcyt2
Dlg4 Prkdc Cyth1 Ifi35 Ulk1 Taf6 Plagl2 Mlxip Rad21 Ccz1 Vamp2 Adam17 Msc Mybbp1a Eno1b Atxn2 Dbn1 Atxn1 Lox Tnfrsf21 Vasp Anp32a Max Cabin1 Ddr1
Sertad2 Gpaa1 Ube2c Narf Tgfb2 Muc1 Ccnd3 Lama2 Tfdp1 Bcr Myo6 Gosr1 Pip4k2b Stx16 Stx2 Sos2 Bcap31 Ifngr1 Pprc1 Senp3 Prmt2 Emd Dst Mcm2 Arid1a
Fxr2 Prune1 Pkn1 Xrcc6 Trrap Gnb5 Tubg2 Rps6ka2 Apoe Nab2 Pcdhgb1 Abi2 Blmh Pcdhga6 Eif4a1 Pbp2 Rab5b Pura Akap10 Fxr1 Fars2 Pi4ka Zmat3 Srsf3 Rack1
Ndufa13 Ncor2 Cth Pdia3 Dctn2 Dlst Pcdhgb6 Tubb2a Cln3 Pcdhga5 Lama5 Prdx2 Pfdn5 Taf15 Dhx9 Vamp8 Nckipsd Pafah1b3 Zfhx3 Gphn Igfbp5 Pkp4 Parp1 Lrp5 Col1a1
Gdi1 Ing1 Jun Cited2 Sap30 Tnpo1 Mapkapk3 Nfyc Tlr4 Pdhb Gnb1 Cct7 Srsf10 Pltp Fbln1 Arhgef9 Psmd11 Ikbkb Cavin1 Etv6 Ticam1 Rxrb Sae1 Slc16a1 Csf1
Aip Lgals3bp Msn M6pr Vcp Maz Ak1 Celf1 Ptpn11 Dnm3 Pcdhga10 Pcdhga12 Nipsnap1 Pim1 Trib3 Tnfrsf1a Ddb2 Sdc4 Nme2 Tyk2 Pcdhgb4 Myo1c Clip1 Eif4ebp1 Mbd3
Il13ra1 Pcbp2 Tubb3 Zfyve9 Ldb1 Eif3i Mxd4 Atf3 Sdc1 Tada3 Fibp Rnase1 Dlg1 Zeb1 Nup62 Tspyl2 Nrf1 Lrp1 Grb10 Eif3d Rangap1 Smarcc1 Pcdhga3 Pcdhgb5 Nploc4
Mcrs1 Canx Bgn Nudc Patz1 Igfbp3 Siva1 Ube2l3 Sema5a Pcdhgb7 Cald1 Chd4 Dcaf7 Tnnt2 Cct2 Tmbim6 Rnh1 Aldoa Mvp Diablo Dgkz Dis3 Gas6 Snrpc Bloc1s1
Akap8l Siah2 Rpa1 Rdx Psmc4 Vdac1 Aplp2 Prdx1 Smarcd1 Tusc2 Med24 Anxa11 Tgfbr1 Ppp2r1b Efs Plcb3 Rpp21 Tnip1 Rae1 Slc9a1 Pcdhga2 Tjp1 Actn4 Myh11 Rab5a
Ier3 Cul4a Cdc34 Cdc25b Socs2 Eif4g1 Dctn4 Stx6 Ilf3 Aurkb Septin6 Srsf1 Nme1 Mdk Rps6ka4 Smad3 Cad Fstl3 Rrad Deaf1 Dlat Smad1 Ro60 Lamb2 Rfx5
Ehmt2 Tnpo3 Lmna Hmga1 Alox5ap Gadd45gip1 Speg Arf1 Rab32 Ccl2 Asap1 Des Ranbp1 Acly Carm1 Daxx Prmt5 Pop7 Tubgcp3 Tubb2b Prnp Plin3 Wee1 Ddb1 Bnip3
Ubtf Irf3 Tesk1 Krt19 Hspb1 Pcdhgb2 Utrn Eif3b Dmwd Nr2f6 Mad1l1 Bnip1 Ywhae Tesl2 Psmd4 Trim28 Napa Acin1 Hsf1 Snd1 Stub1 Snx1 Gpx1 Banf1 Pvr
Cbx4 Hsp90ab1 Ppp1r15a Nectin2 Htra2 Mapk1 Iqgap1 Cdk4 Pawr Ykt6 Hax1 Itsn1 Bak1 Id3 Zbtb17 Fyn Apba3 Dnm1 Msh3 Nxf1 Cib1 Hsd17b10 Tollip Phc1 Rbp1
Psmd1 Cd164 Ttc3 Tacc1 Npdc1 Dusp5 Psmd13 Anapc2 Slc2a3 Pcdhga1 Aebp1 Gnai2 Dctn1 Stx18 Scamp2 Ppihl Chd3 Hspg2 Dusp3 Tnfrsf25 Mcm7 Srf Mrc2 Pcdhga11 Pcgf2
Psmc3ip Anxa6 Pcbp1 Fen1 Sec23b Rbbp6 Prkar1b Psmd3 Cxcl3 Prkd2 Mical1 Nsfl1c Rybp App Flot2 Med16 Zyx Adcy3 Vps28 Ppp2r3a Map2k2 Dnaja3 Bfar Hsp90aa1 Nr2f2
Tsn Sh3gl1 Gga1 Cenpb Rnps1 Flot1 Tpp1 Usp11 Cct3 Rpl10-ps3 Psme3 Gak Ptpn14 Xrcc5 Tbx3 Sirpa Mcl1 Adgrb2 Capg Gadd45b Calr Lamc1 Pld2 Pak4 Pcdhgc4
Tsc2 Ube2d3 Map1s Mlx Hmgb1 Rfxank Hdac7 Bcl3 Gde1 Hmg20b Ewsr1 Terf2 Atf4 Elk1 Ube4b Ring1 Mecp2 Tubgcp5 Bcl2l1 Fus Lmo4 Mcam Kpna1 Cnot9 Pafah1b1
Sf3a1 Gga2 Gipc1 Bsg Map1b Mpzl1 Srebf2 Junb Hdac6 Ybx1 Peg10 Tnpo2 Scarb1 Tap2 Arfip2 Cnn1 Mapre1 Bin1 Elavl1 Rabep2 Setdb1 Tpm2 Pdlim7 Vamp3 Cdk9
Axl Tspo Ess2 Dedd Psmd8 Nedd9 Irf1 Lmnb2 Tubb4b Dnm2 Tapbp Wasf2 Pmf1 Ipo13 Rela Sntb2 Igf2r Clock Stag2 Mgmt Numa1 Smarca4 Ptpra Arih1 Prkar1a

Study: PMID:16182406
